# BRD-K59317601_INK-128_HCC515_24_h_0.04_um

Organism: Homo sapiens
Source: Harmonizome dataset LINCS L1000 CMAP Signatures of Differentially Expressed Genes for Small Molecules
Set type: small molecule perturbation
Association: gene-small molecule associations by differential expression of gene following small molecule perturbation
Measurement: gene expression by L1000 assay

Increased expression (64):
- 1060P11.3
- AKR1C3 (aldo-keto reductase family 1 member C3)
- AMIGO2 (adhesion molecule with Ig like domain 2)
- ANXA4 (annexin A4)
- ARHGEF12 (Rho guanine nucleotide exchange factor 12)
- ARHGEF3 (Rho guanine nucleotide exchange factor 3)
- ASS1 (argininosuccinate synthase 1)
- ATP2B1 (ATPase plasma membrane Ca2+ transporting 1)
- BEX1 (brain expressed X-linked 1)
- BEX4 (brain expressed X-linked 4)
- BRD4 (bromodomain containing 4)
- BSG (basigin (Ok blood group))
- CAV1 (caveolin 1)
- CCDC92 (coiled-coil domain containing 92)
- CCNG2 (cyclin G2)
- CD52 (CD52 molecule)
- CIRBP (cold inducible RNA binding protein)
- CITED2 (Cbp/p300 interacting transactivator with ED-rich tail 2)
- CLDN10 (claudin 10)
- CTSD (cathepsin D)
- DEPTOR (DEP domain containing MTOR interacting protein)
- DUSP6 (dual specificity phosphatase 6)
- EHD2 (EH domain containing 2)
- GRN (granulin precursor)
- H2AC6 (H2A clustered histone 6)
- HBP1 (HMG-box transcription factor 1)
- IDS (iduronate 2-sulfatase)
- IFI6 (interferon alpha inducible protein 6)
- IFITM1 (interferon induced transmembrane protein 1)
- IGBP1 (immunoglobulin binding protein 1)
- IGF1R (insulin like growth factor 1 receptor)
- KYNU (kynureninase)
- LAMP2 (lysosome associated membrane protein 2)
- LDOC1 (LDOC1 regulator of NFKB signaling)
- LPCAT1 (lysophosphatidylcholine acyltransferase 1)
- LTA4H (leukotriene A4 hydrolase)
- MARCHF6 (membrane associated ring-CH-type finger 6)
- MARCHF8 (membrane associated ring-CH-type finger 8)
- MFGE8 (milk fat globule EGF and factor V/VIII domain containing)
- MTA1 (metastasis associated 1)
- NFIL3 (nuclear factor, interleukin 3 regulated)
- NQO1 (NAD(P)H quinone dehydrogenase 1)
- PDGFC (platelet derived growth factor C)
- PERP (p53 apoptosis effector related to PMP22)
- PGGHG (protein-glucosylgalactosylhydroxylysine glucosidase)
- PRSS8 (serine protease 8)
- RASA1 (RAS p21 protein activator 1)
- RGS10 (regulator of G protein signaling 10)
- RPL36 (ribosomal protein L36)
- S100P (S100 calcium binding protein P)
- SGCB (sarcoglycan beta)
- SHC1 (SHC adaptor protein 1)
- SLC35A3 (solute carrier family 35 member A3)
- SLC38A2 (solute carrier family 38 member 2)
- SLC7A11 (solute carrier family 7 member 11)
- SNHG32 (small nucleolar RNA host gene 32)
- SYT1 (synaptotagmin 1)
- TKT (transketolase)
- TP53 (tumor protein p53)
- TPP1 (tripeptidyl peptidase 1)
- TSC22D3 (TSC22 domain family member 3)
- TSPAN4 (tetraspanin 4)
- VAT1 (vesicle amine transport 1)
- WDR45 (WD repeat domain 45)

Decreased expression (68):
GPM6B, IGFBP3, NOL3, FEN1, CSRP2, GYG1, PLP1, CX3CR1, TACSTD2, GFAP, RCAN1, PTPRZ1, SPON1, CASP7, NES, POLE2, NOP2, FABP7, CDC42, RGS2, SCGB2A2, GINS1, PUF60, RPS6KA1, EDNRB,
EFEMP1, ARHGDIB, FABP5, RNASE2, SERPINA3, CD36, CXCL1, MT1M, TNC, PDGFRA, S100A4, HEY1, PNP, CCND2, HSD11B1, PDLIM1, POLG2, ATAD2, DTL, LTF, MYCBP, KRT15, MTERF3, ABCF3, TMEM100,
RUBCNL, PLTP, SLC1A3, SERPINF1, PRKCA, DDIT4, UGT2B28, BCHE, CDC6, S100B, RFC2, FXYD6, HOXB6, CXCL6, CFH, GINS2, TMEM176B, TMEM176A
